# GSE242290 1 V 8 GLUTATHIONE HUMAN

Organism: Homo sapiens
Source: Enrichr library RummaGEO DrugPerturbations 2025
Set type: genes differentially expressed after treatment with a drug or compound
Resource: https://rummageo.com/

Up-regulated or higher (627):
GEMIN4 TMA16 CXCL11 ZNF775 MRPL12 SLC44A5 EPHA10 MSANTD4 CHMP7 RNASE7 FRMD4A TLE1 CSRP2 STAP2 MEST IPO4 PIK3R1 GSE1 ATXN7L3 MED6 DNAJC6 RPS7 EFR3A TFAP2A MAGEA3
SELENOM ARHGAP42 EMC6 CHN1 ZCCHC12 PNRC2 CKAP4 MFSD1 SPTBN2 CARNMT1 RAB8B GSTM3 ADPRHL1 CRYGD SLC16A2 TUSC2 MSL3B SLC25A23 CCT2 MID2 RTL1 COL6A1 CXXC4 DLX6 ENPP1
SLC4A2 PGR EYA4 TSC22D1 ZYG11A TUBB4B MRPS18B OLIG2 PLK5 GTF3C5 BCR IL1RAP SLC35C1 SLC29A2 LPIN3 DLX5 PAQR7 LLPH SLC19A3 GLT8D2 MAPK15 NOP56 LNX1 ESRRG ABL1
ASB6 PRDM6 SNX19 TTC27 THBS3 ATL2 FAAP20 PKNOX2 GRSF1 ARHGAP39 GPR156 FKBP10 PSTPIP2 MRPL1 DHCR7 VEGFC TDRD5 MRPS35 MSMO1 NAB1 SLC2A6 BMP2K SLC75A1 DLX2 CABYR
MARS2 CCT3 WNT10B TBCA TADA2B VIT TCF25 PDLIM2 MRPS27 HES5 FAM219A DUSP10 ACTR1A NOPCHAP1 DHX30 NEK2 FOXD3 GRAP2 XPA OTUD7B RBIS GLP1R ANKRD13C NIBAN2 TOMM5
ANKRD34A SMARCA2 TIMM17A KANK1 ELP6 DYNC2H1 CCDC181 CHD4 CORO2B FMNL3 GRIA3 PLAAT5 EIF4A1 SATB2 FSTL1 TMEM98 KCTD11 RTN4RL1 MTRF1L FAM110A LGALSL FZD10 ARHGDIA DPF1 ZYG11B
GNAS COA4 KCNG1 ABCA1 TAC4 PLS1 MVD EID1 MAPK10 MMP16 F2RL1 LUC7L3 ELOVL6 NFYA SFPQ HABP4 FYCO1 MDFI PREB CCT6A COL2A1 MPP2 HELZ2 APOBEC3G SOX5
SLC25A1 E4F1 ETNPPL NOL12 SLC29A4 PDGFRA ICE1 PGP LRRC8E EXOSC2 BMP7 MRPL50 MIDN SALL2 EDA H2BC12 ATP9A RPS6KC1 CDKN2C STK17B NR2F1 TMEM132A PLXNC1 LMNB2 FDFT1
SLITRK5 ISLR2 TIMM8A MRGBP KLHL21 RABIF VCAN SCAMP2 RCOR2 FZD9 KNSTRN USP46 DCHS1 NACC2 AURKA HMGCR UTF1 DBN1 RRS1 SNRNP40 UBA5 BCL9L SCARF2 POLR3G PHTF2
KCNH3 MAPKAPK3 ASPNAT SHC1 SCN9A PLEKHA2 AFG2B AMER2 ARNT2 DMRTA2 TTC9 PGM5 HRH2 MRPL30 PCDHAC2 SLC25A19 PINX1 PLA2G3 COTL1 GCFC2 SIRPA TAF1B FKBP14 COL9A1 SCD
PHF14 KRI1 PSMD14 WDR3 SALL3 ATP2B4 PIGU EPS8L2 FABP5 ARL16 ADAMTS3 SLC9A5 HMGCS1 SNX6 PITX2 SKIDA1 SLC37A1 CHMP4C FES SLC7A10 AGPAT4 ATG5 PANK3 PCDHB3 TAFA5
KLB LONRF2 TTYH1 MRPL47 PSMD6 DDN GCNT4 NPAS3 LIMA1 ENPP2 CACNG6 MAPK4 SRRT RELN CAPZA1 SCO2 BIRC5 POLR1F PRMT6 MAOA TMEM47 HSD17B14 SREBF1 GYS1 DAAM1
VPS13B TSG101 PA2G4 ABHD10 HAGHL TAF11 TRMT9B SPDL1 MSRB3 THUMPD2 BICD2 TAL1 TNFRSF10D DNAAF2 LYPLA2 ZNF207 GSTM2 INSIG1 LMO7 PRUNE2 TRIML2 PCDHB5 HES7 GADL1 RMDN2
RNF145 MRPL58 C1QL4 CCNI SLC18A3 CHIC2 NKX6-1 TPM2 PTER PMM2 MSI1 BLOC1S5 LYRM2 CACNG7 RCN3 SRSF11 APH1B KDELR3 NOL11 OTP RGS9BP DCAF12L2 ZNF251 NUP88 PLPP5
SH3RF2 DLAT FBXO27 RPL13A SURF4 SC5D VPS37B TXNDC9 CADM1 MAMSTR CYP51A1 PPP4R3A MRPS17 OPA3 FOXG1 TMEM214 DHCR24 FIP1L1 ID1 SLC39A7 ID2 PNMA8A NRIP1 CD99 TNN
ELL3 ZC3H13 PRSS35 TPCN2 NUDT19 MCPH1 NOL4 FAM222A PCGF5 TANK TIMCC DNAJC2 SLC35F2 EXOSC9 FREM2 ASAP3 CHST6 STRA6 GORAB NIFK FGFR4 ID3 UFL1 SECISBP2L RGS14
GFPT2 AGPAT5 SQLE SERTAD4 QPCT TUBA1A EIF5 ZC3H12B PFDN2 RTL10 NAP1L2 XRN2 FLNC EXOSC10 CTRL DDAH2 LHX5 EIF3J MYO7A PAXBP1 PLEC DDX10 CDHR4 GABPA RORA
REEP2 SRCIN1 ANGPTL2 PTH1R PIN4 PRPH2 SRSF2 RPF1 FIGNL2 CPXM1 CSMD3 SEMA3C RCC1 PCBP1 CHST7 TIGD7 SNRPA1 PRSS12 ANP32A MEIS3 AHNAK2 SAFB COPS2 HDGFL2 SMIM10L2B
ALG14 SLC8A1 ZFAND5 PSMC2 CGREF1 RFX5 IDI1 TP53I3 ARSL NECTIN3 BLCAP RAB36 CLSTN1 FRG1 NAP1L4 WWOX GFM1 TMEM200B NES NKD1 SLC6A16 ALPL CCDC138 MAGEH1 LGR4
CYBB SPOCK1 NOL7 NME3 PCSK5 TAX1BP3 NTN3 MAGED2 SLC29A1 SLC25A21 TMEM52 LRRFIP1 PDCD5 MVK VCP ASCL1 YWHAZ EIF4E PBDC1 CADPS XRCC4 PTPDC1 LMBR1 ANKRD44 RND2
FAM187A ANGEL2 BRSK1 SRSF1 ITPKA DIO2 UCP2 APOBEC3C COL5A2 ZNF526 PFDN4 NINL RALB ICAM3 WDR46 APOBEC3F L1CAM CHMP4B ELFN1 TLX1 CCDC33 URB2 MIX23 SOAT2 LDLR
BNC2 STARD8 NRXN3 CERS2 FZD5 ST6GALNAC3 FAM240B CEP55 ECHDC2 YWHAE DYNC1LI1 FASN FAM131C HTATSF1 EDC4 ARHGAP9 GAP43 NYNRIN TRMT6 AKT1 NOG KIFAP3 EID2 LUC7L KPNA2
STARD4 NEXMIF SLC25A6 PNPLA3 PPM1B CCNB1 ACVR2A P3H1 COPB2 BCL11B DIABLO FAM162A CRACR2B TMEM97 OLIG1 PCDHGA9 COL4A6 BAK1 GRK5 ENDOG TMEM35A METTL5 COL1A1 HYAL2 RCC1L
APLP1 SHISA3 THOC7 GATA3 GRWD1 RNF2 PANX1 PLCL2 GSPT2 MAPRE2 HECTD2 CLVS2 NAA40 SLC52A2 CSRNP3 ARHGEF40 SLC35D2 KIRREL2 RMDN1 ERAS COL9A2 H2AC19 PEX2 GPAM JPT1
DDX39B NEXN HMSD ALDOC RAB1A EEF1A2 PTRH2 SPAG7 GBGT1 TLX3 TMUB1 ELOVL1 SRP68 PBX2 PRRT1 TCEAL6 TMEM167A RNASET2 TRPM4 STXBP2 BPNT2 PXMP2 LRRC4B AFG3L2 LPCAT2
PCDHB2 BORCS8

Down-regulated or lower (700):
TPD52, CREBRF, ATP2A2, IKZF2, ACD, CNTNAP3, MYO5C, DIPK2A, LOC100288966, VSIG2, GBA1, ACBD7, DMRT3, ASNS, HERPUD1, ALPG, GIPC3, ZNF136, ABCB6, SIK3, TTC39B, SHFL, USP37, RIMS3, GDAP1,
LAYN, MPRIP, DTL, HOXC9, AIG1, NXPE3, FECH, COL4A3, LGALS8, ADRA2C, ERRFI1, SMURF2, DMGDH, FUT8, HLA-A, ARHGAP6, ZKSCAN8, BEND6, MAFF, COL18A1, CHST3, SLC43A3, SYN3, FBXW4, ZNF19,
HNF4G, MFAP2, RNF216, BSN, CLASP1, NPIPA8, BLTP3A, YARS1, JAZF1, ZNF548, SPOCK2, ASCC1, PKN1, TMEM14C, DNASE2, ARHGAP8, MYO5A, ABHD4, SEMA3D, KLC4, CLIP1, RGMB, NCAM2, CDX2, SH2D4A,
BRINP3, TMEM245, PLAAT3, TDO2, SLC25A16, CASP8, PDE8A, MMP12, CDK19, RASAL3, KIT, ADPRH, EZHIP, DOC2B, IBTK, VAV2, SNTB1, ERICH5, TRIM56, TP73, APELA, CERS1, SLC48A1, STX18, CNOT8,
SERAC1, HAND2, LIFR, SLC38A2, BARD1, NLGN1, C5, CPEB2, STEAP1B, JMY, DVL2, SH3PXD2A, PMAIP1, SLIT2, KCNH5, TRIM54, GTF2IRD1, UXT, HMX3, NPRL2, ST6GAL1, RAB12, ADRA1A, TFPI2, RIPK4,
TSEN15, PIK3AP1, TTC17, USP49, GABRA5, NRG1, ZNF365, RNF187, MKX, AHR, ANKRD11, PLD3, COXFA4L2, AVPR2, NAXD, DGLUCY, COL4A4, H2AC11, TMEM170A, SLC6A9, CKAP2L, CA8, EHMT2, RIMS4, NINJ2,
UAP1L1, REPS1, SH3KBP1, ELOVL7, ZNF266, SNTG2, PNMA2, HLCS, LTBR, HDAC5, GTSF1, YBX3, PYCR1, PRPF19, ROBO1, CASP6, TFR2, FXYD5, DEPTOR, SLC47A1, FANCI, NUPR1, STING1, PPP1R1C, PROZ,
RINL, IRAK3, SOAT1, F11R, TRIM58, TRIM38, DTNB, UGP2, CMKLR2, PCBD2, SLC1A4, GPR37, DDIT4, ATF7IP, GNPTAB, MOCOS, ANKRD30B, MT2A, FMNL1, RHOU, DTX4, MGAT5B, P4HTM, KDM6A, NFKBIB,
STAT2, ACTG2, ATG16L1, MANEAL, POLK, RNF125, CHAC1, EIF4EBP1, TMEM268, TMBIM1, WDR19, CCKBR, NLRC5, PATJ, PHGDH, JPH1, AKNA, ACSS3, SH3TC1, FYN, ENPP5, GIT2, TLN1, HERPUD2, MGAT4B,
UBE2L6, EFNA5, CTNS, LRRC34, MAPK8IP2, LRRC8D, CNTN1, FAM111A, KLF2, CPEB1, UCP1, ARHGAP31, ARHGAP44, ULBP1, SYPL2, IL22RA1, PRTFDC1, SEL1L3, CROT, EPHX2, BCAS3, EDARADD, TAF15, HPS4, FAM124B,
PIH1D1, EHF, ZNF75D, MAX, PPP1R3F, BAG6, WIPI2, TMEM260, MYB, OSBPL10, TMCC3, ARID5B, RHNO1, ATP8A2, PCBP3, CNNM1, ARC, GPD2, ITGB5, CNTNAP2, CEBPB, PLCG2, IFITM2, JOSD1, INPPL1,
PLXND1, PGAP1, PMS2, HOXC10, KLF5, BHLHE40, FTH1, ERFE, PMM1, LGALS3, RCC2, ITPR1, AGA, PCLO, DPY30, EPHB6, SQSTM1, RUNX1T1, MELK, CAMK2N1, BBX, PTPRG, BTNL9, ZC3H6, PHF20,
ADCY1, SLC4A5, PCK2, ZNF275, CARD10, IL15RA, TCF12, H2AZ1, CP, COQ2, TAFA4, HEXA, NQO2, NFE2L2, ARHGAP4, TMEM179, ST8SIA5, LRRC1, GLIPR2, GDNF, RAX, PIK3CA, AKR1C3, PDE6B, SLC2A11,
KIAA0586, PYGL, PPARG, MSL3, BCL2L10, ABTB3, HS1BP3, CCDC154, LSM14B, EPG5, ESPL1, UNC5B, AUTS2, CLIP4, EMX1, REPS2, PRKCB, MYBL2, ADM2, MYOM1, HPS1, GPAT3, TMEM35B, SEL1L, LPL,
CATSPERZ, SLC44A1, STAC, CECR2, TM7SF3, ZNF420, LRP1B, KCNE3, CRYM, ECM2, SOX21, FBXO10, LRP11, EMB, ENPP4, FGF12, DSCAML1, SPOCK3, RPS6KA2, CARS1, ZNF841, ASB2, SNRNP200, NEMP1, GRIA2,
COL25A1, STK36, VEGFA, MCUB, AP2B1, STK40, KLHL24, IQGAP3, IFT46, LYRM1, TAF8, ZNF853, NEB, USP19, CCDC3, RUNDC3B, B4GALNT1, SLC43A1, DHDDS, TKT, CYYR1, PELO, ISG15, MPHOSPH9, ESR2,
YIPF4, PLAAT4, DNAAF19, AVIL, EHD2, RPS6KA5, ANGPT1, DENND5A, AARS1, GABRD, DENND1A, ITM2C, ATP6V0A1, TWIST2, EDEM1, PARD3, TRPC4, FOCAD, NPNT, INHBE, FRMD6, TRIM9, SERINC3, CCDC71L, CLDN1,
RTTN, KCNT2, WARS1, ZNF681, NBR1, SPRY2, PSAT1, PPP1R14C, UCHL1, CEP164, ADAMTS2, ZNF213, SNX30, ARHGEF2, PDGFA, ADD2, TM6SF1, FLYWCH1, JARID2, TTC6, TFE3, MFHAS1, METTL4, NFKB2, HSD17B6,
HMOX1, KIF1A, TSPAN12, SARS1, MMP28, NEIL2, MYO10, PTPRU, IRGM, ATG7, SLITRK1, CES1, ZNF804A, TTLL1, B3GALT6, NEIL3, MARS1, MFF, CNIH4, CD55, SFMBT2, KHDC1, SLITRK3, SPTB, TCEAL9,
IL1A, CDC42EP1, PVR, TTC28, SYP, PRRG4, EPB41L4B, SLC1A5, CFLAR, MTCL1, ABCB10, ABTB2, SGCD, HJURP, PRICKLE1, PI4KA, NABP2, VSIG10, GAREM1, TALDO1, CACNA2D2, NFIL3, ISCU, LRRC75B, NALF1,
BEST1, ZSCAN18, NGEF, DLGAP1, SLC7A11, TUBE1, KDM4A, ZDHHC2, EPHA6, DSCAM, LONP1, LIPH, SLC24A5, MAPKAPK5, PPIP5K1, NCF1, GUCY2D, KLF9, FMNL2, AP1S1, HCK, DDIT3, DYM, CDK6, TYRO3,
SNUPN, XPOT, ZNF385D, MSL2, ADGRB1, SNTB2, USP28, ISL2, TANC1, CDK5RAP2, EPB41, KANSL1, ANK3, INPP5B, SETD7, HAX1, WDR45, NPIPA2, SERPINB6, PCF11, BHLHE41, RBM47, ANKDD1A, CHEK2, NATD1,
ZER1, TMEM200A, RDH10, KEAP1, TNFRSF1A, LIN7A, GCLM, ANKFN1, MAL2, CNTFR, ALDH1L1, SMIM10L1, TMEFF2, UTRN, NRP1, TOGARAM1, CEP78, CDKN2A, FOXO3, MYOCD, ATF4, CDKAL1, MAP7, SUSD2, BUB1B-PAK6,
UBE2E2, RMI1, INSR, BRAF, PLAC9, BACE1, CALCOCO2, CD302, IARS1, RTL8B, ADAMTS9, CPNE2, HEATR5A, TSC22D3, HSDL2, ATG9A, CTDSP2, ADAM22, GIGYF2, ANAPC16, SIRT2, CNPPD1, ZNF217, CEBPG, MCM5,
ITGA1, ZNF358, PYCARD, ARMH4, XRN1, RNF10, ALX4, PLEKHA7, MAP3K5, STC2, EZH2, QSER1, FBXO25, LRRTM1, GARS1, GRB10, LGSN, FAM43A, FLRT2, NSG1, NEDD4L, RAC2, MPZ, ZNF282, MLLT10,
SHMT2, GDAP1L1, LAS1L, LRRK1, COBLL1, UBALD2, SYK, KCNH8, NUMA1, SLC7A1, GYPC, CAMK1D, FRMD4B, KSR1, SBF2, ZNF623, TCEAL8, PDE10A, DDX60, PLEKHA5, KLF15, MPP2, TNKS, TBC1D9, FBXL20,
SOS1, FNDC4, TRAF3, GRN, PERP, HPSE, SNX15, ARRDC4, PIR, RCAN1, TMEM271, SH2B3, KMT5A, WHR1, GPT2, HCLS1, HINT1, MTHFD2, WDTC1, JPH3, CIMIP2C, RAPGEF3, MAP4K1, TXNIP, ALX1,
HPS3, ARID1B, ASS1, SLC35E2B, CLCN7, PKD1, EEF2, TRIM25, TCF19, SCAPER, EMILIN1, LAMP3, TOP3A, BLVRB, ERMAP, TMEM198, PSPH, GSTP1, ATXN1, VSNL1, HOXC11, ZNF329, MEGF9, CNTNAP3B, PLXDC2

Study: GSE242290
